# CPD001 MCF7 6H-metolazone-10.0

Organism: Homo sapiens
Source: Enrichr library LINCS L1000 Chem Pert
Set type: genes differentially expressed after treatment with a drug or compound
Resource: https://clue.io/

Up-regulated or higher (21):
FZD1 GRN NFIL3 UBE3C UBE3B AKR1B1 PLEKHJ1 ASMT CD80 ALG8 PRKACA AMBN GINS3 ADCY2 EPHA7 TMCO1 FEZ2 ABHD4 CSNK1A1 H3C11 CHRNG

Down-regulated or lower (42):
ACAA2, ACO2, ADRA1A, AOX1, ARID4B, ATP2C1, CARD9, CFLAR, COIL, CRK, ENTREP3, EPHB2, GABPB1, GNG5, GRIK1, IL16, INTS9, KARS1, KDM4A, L1CAM, LAMB4, LONP2, LOX, MARS1, MRM1,
NCR1, NPEPL1, OPRM1, PMS2P5, POLR2I, PRPF40A, PRR5, REEP4, RPS6KB1, RREB1, SLC26A1, TAFAZZIN, TAPBPL, TM4SF1, TMT1A, TNFRSF11B, WASHC3
